Organism: Homo sapiens
Source: CM4AI KOLF21J CRISPRi Gene Perturbation Atlas, Harmonizome

Up-regulated genes (200):
TXNDC2, SPATA31H1, SEH1L, DRC5, C2orf80, TNC, TOMM20L, HDLBP, OSTN, LYNX1, UPK3B, LAMP5, TRIM63, ITGB3, PCDHGB3, HAVCR1, SSTR1, NYAP2, RBP4, SPRR2E, SPINK6, STING1, OR2A5, UCP3, PCDHB1,
GPANK1, PPP1R3G, TLR6, FPR2, CLDN9, TAS2R30, SLC25A6, DNAAF1, STRA8, OR9A4, SIX6, PRPH, MCCD1, RLBP1, LCN10, SMIM44, FETUB, TMEM271, WFDC1, FAM90A26, NRP2, CD68, C1orf87, LYL1, ODF4,
SCG3, ACSL5, POMC, FOXA1, YIPF7, TMEM176A, OR1R1, VEPH1, A1CF, TEX35, CCDC38, CSH1, ERP27, CPLX4, RAB36, ATP5MC1, CTAGE9, ZNF215, KCNU1, MBOAT4, THSD8, TMPRSS6, NEFM, CACNG3, FLACC1,
OLIG3, FBN3, PKD1, UGT2B17, PRG2, TEX13C, YY2, SERPIND1, MB, LRRC71, DNAAF8, TMPRSS12, DSC1, GADD45A, NUTM2B, ZNF726, GPAT2, GPR83, OR8D4, ASNS, C13orf46, FMO2, NOX1, TLE7, PADI1,
MS4A3, TRPT1, OR11G2, SVOP, KDM1A, BTBD19, SDSL, GABRR1, C17orf78, WDR82, SLC34A3, CFAP65, SLC39A12, PKDCC, GPRC5D, IL2RA, WFIKKN2, RNASEH2A, TMEM184B, MS4A4E, NKX1-2, SNAI2, SYNE3, ARMCX5-GPRASP2, SP4,
IPO8, GAPVD1, ZNF703, SCIMP, LCN12, TMEM14B, ALDOC, CCR4, DUOXA1, SLC7A4, PRSS55, C1QTNF9B, RP1, GALNT6, LRCH1, MYZAP, LMF2, CDC23, RING1, WNT9B, ATP8B3, PTGES2, GPRC5A, ABCA10, DEFB1,
TRIM31, FGF23, MGAT4D, SPATA46, CIB4, PCDH8, CIITA, AIPL1, ITFG1, GNA15, REN, LURAP1L, NUTM2A, CLEC6A, GDF6, HTR4, VWA3B, ATP4B, ORM1, CILP2, TBC1D3I, CEACAM6, ABTB1, GTPBP10, TRPM5,
WNT16, GDF9, OR10AG1, ORM2, MEIKIN, C2orf78, ANP32A, MAPK7, NUTM2F, ATP6V0E1, CYLC1, ANXA2R, FCRL5, PRSS21, ANKRD62, PDGFC, LGALS2, EMC10, TMEM217, GSTM3, FAM163A, TMPRSS4, GPAT4, RTP1, PVRIG

Silenced gene: C1QTNF12
